Gene list: LJP009 MCF7 24H-PD-0325901-3.33
Species: Homo sapiens
Database: Enrichr library LINCS L1000 Chem Pert
Set type: genes differentially expressed after treatment with a drug or compound
Resource: https://clue.io/

Up-regulated or higher (60):
- ADAMTS1 (ADAM metallopeptidase with thrombospondin type 1 motif 1)
- ALDH1A2 (aldehyde dehydrogenase 1 family member A2)
- AMDHD2 (amidohydrolase domain containing 2)
- AQP3 (aquaporin 3 (Gill blood group))
- ASS1 (argininosuccinate synthase 1)
- CAVIN3 (caveolae associated protein 3)
- CDC42EP3 (CDC42 effector protein 3)
- CDK19 (cyclin dependent kinase 19)
- CLDN18 (claudin 18)
- CPM (carboxypeptidase M)
- CX3CL1 (C-X3-C motif chemokine ligand 1)
- DCN (decorin)
- DNAJB2 (DnaJ heat shock protein family (Hsp40) member B2)
- DNAJC12 (DnaJ heat shock protein family (Hsp40) member C12)
- DRAM1 (DNA damage regulated autophagy modulator 1)
- GABRP (gamma-aminobutyric acid type A receptor subunit pi)
- GATA3 (GATA binding protein 3)
- GDF15 (growth differentiation factor 15)
- GHR (growth hormone receptor)
- GPER1 (G protein-coupled estrogen receptor 1)
- H2BC12 (H2B clustered histone 12)
- HLA-DQA1 (major histocompatibility complex, class II, DQ alpha 1)
- HMG20B (high mobility group 20B)
- HOXC6 (homeobox C6)
- IFIT1 (interferon induced protein with tetratricopeptide repeats 1)
- IGFBP2 (insulin like growth factor binding protein 2)
- IGFBP5 (insulin like growth factor binding protein 5)
- KCNK3 (potassium two pore domain channel subfamily K member 3)
- KCTD12 (potassium channel tetramerization domain containing 12)
- LAMA3 (laminin subunit alpha 3)
- MAGEA3 (MAGE family member A3)
- MAGEA6 (MAGE family member A6)
- MMP7 (matrix metallopeptidase 7)
- MSLN (mesothelin)
- MUC1 (mucin 1, cell surface associated)
- MVP (major vault protein)
- MX2 (MX dynamin like GTPase 2)
- MYO6 (myosin VI)
- NR3C1 (nuclear receptor subfamily 3 group C member 1)
- OBSL1 (obscurin like cytoskeletal adaptor 1)
- PDZK1IP1 (PDZK1 interacting protein 1)
- PENK (proenkephalin)
- PLPP3 (phospholipid phosphatase 3)
- PPIC (peptidylprolyl isomerase C)
- PRAME (PRAME nuclear receptor transcriptional regulator)
- PRSS8 (serine protease 8)
- ROBO1 (roundabout guidance receptor 1)
- SCARB1 (scavenger receptor class B member 1)
- SCGB1A1 (secretoglobin family 1A member 1)
- SFRP1 (secreted frizzled related protein 1)
- SLC39A6 (solute carrier family 39 member 6)
- SOCS2 (suppressor of cytokine signaling 2)
- SPON2 (spondin 2)
- TACSTD2 (tumor associated calcium signal transducer 2)
- TAX1BP3 (Tax1 binding protein 3)
- TFPI (tissue factor pathway inhibitor)
- TUSC3 (tumor suppressor candidate 3)
- TXNIP (thioredoxin interacting protein)
- USP18 (ubiquitin specific peptidase 18)
- VTCN1 (V-set domain containing T cell activation inhibitor 1)

Down-regulated or lower (62):
- AGT (angiotensinogen)
- ANXA1 (annexin A1)
- ASPN (asporin)
- CBR3 (carbonyl reductase 3)
- CCNL1 (cyclin L1)
- CEACAM6 (CEA cell adhesion molecule 6)
- CHI3L1 (chitinase 3 like 1)
- CHIC2 (cysteine rich hydrophobic domain 2)
- CLC (Charcot-Leyden crystal galectin)
- COL10A1 (collagen type X alpha 1 chain)
- COL11A1 (collagen type XI alpha 1 chain)
- COMP (cartilage oligomeric matrix protein)
- CST1 (cystatin SN)
- CST4 (cystatin S)
- CXCL8 (C-X-C motif chemokine ligand 8)
- CXCL9 (C-X-C motif chemokine ligand 9)
- CYTL1 (cytokine like 1)
- DMTF1 (cyclin D binding myb like transcription factor 1)
- DUSP4 (dual specificity phosphatase 4)
- EAPP (E2F associated phosphoprotein)
- EGR3 (early growth response 3)
- ENPP1 (ectonucleotide pyrophosphatase/phosphodiesterase 1)
- EREG (epiregulin)
- F2RL1 (F2R like trypsin receptor 1)
- FERMT1 (FERM domain containing kindlin 1)
- FOSL1 (FOS like 1, AP-1 transcription factor subunit)
- FZD5 (frizzled class receptor 5)
- FZD7 (frizzled class receptor 7)
- GINS2 (GINS complex subunit 2)
- GJA1 (gap junction protein alpha 1)
- GPM6B (glycoprotein M6B)
- GPX2 (glutathione peroxidase 2)
- H4C3 (H4 clustered histone 3)
- HES1 (hes family bHLH transcription factor 1)
- HMGB2 (high mobility group box 2)
- HNRNPD (heterogeneous nuclear ribonucleoprotein D)
- HTRA1 (HtrA serine peptidase 1)
- IGKV4-1 (immunoglobulin kappa variable 4-1)
- ITGB5 (integrin subunit beta 5)
- ITM2A (integral membrane protein 2A)
- KRT20 (keratin 20)
- LRRC15 (leucine rich repeat containing 15)
- MAPKAPK5 (MAPK activated protein kinase 5)
- MT1M (metallothionein 1M)
- NET1 (neuroepithelial cell transforming 1)
- PCNA (proliferating cell nuclear antigen)
- PHLDA1 (pleckstrin homology like domain family A member 1)
- PLA2G2A (phospholipase A2 group IIA)
- PLOD2 (procollagen-lysine,2-oxoglutarate 5-dioxygenase 2)
- PRPF4 (pre-mRNA splicing tri-snRNP complex factor PRPF4)
- PRSS23 (serine protease 23)
- PTPRC (protein tyrosine phosphatase receptor type C)
- PXMP2 (peroxisomal membrane protein 2)
- S100P (S100 calcium binding protein P)
- SCCPDH (saccharopine dehydrogenase (putative))
- SLC31A2 (solute carrier family 31 member 2)
- SNRPB (small nuclear ribonucleoprotein polypeptides B and B1)
- SRSF2 (serine and arginine rich splicing factor 2)
- SRSF7 (serine and arginine rich splicing factor 7)
- TF (transferrin)
- THBS2 (thrombospondin 2)
- VEGFA (vascular endothelial growth factor A)
